Gene set: BRD-K14821540_-666_A375_6.0_h_10.0_um
Species: Homo sapiens
Database: Harmonizome dataset LINCS L1000 CMAP Signatures of Differentially Expressed Genes for Small Molecules
Set type: small molecule perturbation
Association: gene-small molecule associations by differential expression of gene following small molecule perturbation
Measurement: gene expression by L1000 assay

Increased expression (50):
1060P11.3 AIM2 ALCAM AREG ARHGEF2 ASNS ATF3 ATP2B1 BLNK BTG1 BTG2 BTK CD22 CD55 CD79A CDH11 CDKN1A CHIC2 CLEC7A DDIT3 DDIT4 DLK1 DNAJC12 GADD45A GARS1
GULP1 HMOX1 KLF4 KRT15 LY96 MAP7 MARS1 MBNL2 PAX5 PCK2 PDGFRA PDZK1IP1 PEG3 PHGDH PMAIP1 PRKCI PSAT1 S100P SAT1 SHMT2 SKAP2 SLC7A11 TFF1 VPREB3 XBP1

Decreased expression (21):
- ARL6IP5 (ARF like GTPase 6 interacting protein 5)
- BEX3 (brain expressed X-linked 3)
- BMP4 (bone morphogenetic protein 4)
- FSTL1 (follistatin like 1)
- GNAS (GNAS complex locus)
- H2AX (H2A.X variant histone)
- HLA-B (major histocompatibility complex, class I, B)
- HSPA8 (heat shock protein family A (Hsp70) member 8)
- IQGAP2 (IQ motif containing GTPase activating protein 2)
- MMP12 (matrix metallopeptidase 12)
- NELL2 (neural EGFL like 2)
- NME4 (NME/NM23 nucleoside diphosphate kinase 4)
- PEBP1 (phosphatidylethanolamine binding protein 1)
- PGAM1 (phosphoglycerate mutase 1)
- PUF60 (poly(U) binding splicing factor 60)
- RHOB (ras homolog family member B)
- S100A10 (S100 calcium binding protein A10)
- TUBB (tubulin beta class I)
- TUBB4B (tubulin beta 4B class IVb)
- TUBB6 (tubulin beta 6 class V)
- WNT5A (Wnt family member 5A)
